PGR KO MOUSE GSE39920 CREEDSID GENE 3077
Mus musculus, Enrichr library TF Perturbations Followed by Expression

Study: GSE39920
Set type: genes differentially expressed after knockdown, knockout, mutation or overexpression of the named gene
Resource: http://www.ncbi.nlm.nih.gov/geo/

Up-regulated or higher (274):
Rpl7a Rps26 Igkj1 Tuba1b Col6a2 Josd2 Ptpa S100a11 Tgif2 H2ac6 Ncor2 Papss1 Adrb2 Hsp90ab1 Tmod3 Fcgrt Gas5 Fn1 Ptms Cd24a Prom1 Arf1 Thy1 Cox7c Igdcc3
Polr2f Atp11a Ifitm3 Gas6 Atp5f1e Ddx17 Dio2 Hdac7 Igk Ctnnd2 Nrep Sgta Atp5f1a Rin2 Col6a1 Lrp1 Dsp Rpl22l1 Rps10 Ndufv1 Lgals1 Arf5 Jchain Rpl6 Marcksl1
Hk1 Alad Cct2 Dlx5 Krt36 Eif4ebp2 Igfbp4 Anpep Cldn7 Macf1 Safb Rps19 Lypla2 Trpc4ap Rpl8 Tmem123 Sgce Irf4 Muc1 Mbtps1 Ccnd1 Cox7a2l Ddr2 Rpl28 Fndc1
Csad Slc44a1 Fkbp9 Anxa5 Cdk4 Bsg Thrap3 Ptprs Acaa2 Rpl13 Nudt16l1 Csrp1 Capn1 Myl12b Aldoa Prdx1 Ppp4c Abcf1 Rev3l Ptov1 Pcna Gabarap Ctdsp2 Pcdhga10 Myh14
Plac8 Notch3 Fkbp8 Mdh2 Med27 Epc1 Npc2 Cuedc1 Fam171a1 Mmp14 Sprr2g Dync1h1 Dnajc9 Igsf10 Psat1 Eef2 Hspa1b Nbl1 Sumo3 Angptl2 Efnb2 Ech1 Cdc37 H2af-ps2 Nisch
Hsd17b11 Mcam B4galt3 Cox6c Eya2 Trim28 Abhd16a Ergic3 Cdh16 Tmsb10 Rnpep Igkc Cxcl14 Rps27a Lbp Ercc1 Ubc Slc12a2 Rpl19 Dctn1 Serpine2 Oat Sprr1b Tagln2 Ercc3
Tacstd2 Lsp1 Pigr Vcan Aldh1a1 Lhb Qars1 Eif3k Rpl41 Jun Ybx1 Ctnnb1 Phpt1 Lama3 Abl1 Rps3 Tmem176b Eftud2 Nnt Mcm5 Maged1 Krt8 Rmnd5a Plat Col18a1
Nutf2 Nucb1 Glo1 Itm2c Aamp Ankrd10 Gabarapl1 Tapbp Zmiz2 Gpam Psmd4 Prss23 Pkm Gaa Scarb1 Hspa8 Cnn1 Gtf2i Cirbp Elf3 Xist Ak3 Pigq Aimp1 Hmgb2
Gjb2 App Tgfb1i1 Prkacb Snx9 Rplp0 Arpc4 Rsrp1 Txndc5 Entpd4 Arl4c Zc3h3 Rpl36 Pnrc2 Ly6e Llgl1 Fkbp4 Ogt Aebp1 Atp2a3 Ptpn13 Mapk3 Uqcrh C12ORF57 Pltp
Nsa2 Psd Dusp1 Dpt Pcp4 Dek Grb7 Nucleolin Tgif1 Ehmt2 Sox4 Fbln2 Lamc2 Rac1 Slc25a19 Stmn1 Hspa1a Lima1 Rack1 Numa1 Serpinh1 Add1 Fcgbp Eef1d Gsk3a
Ppp1cc Tnfrsf19 Sf3a2 Ogdh Epn1 Prpf6 Ckb Pabpc1 Pdxk Eif3c Inppl1 Hsph1 Rps11 Gdf10 Dynll1 Cln6 Snrpb Rpl18 Cited2 Tkt Rpl34 Elob Rarres2 Cops6

Down-regulated or lower (254):
Gnb1, Mmut, Pla2g12a, Fth1, Nab1, Cdo1, Mat2a, Fkbp5, Pum2, Npm1, Smad4, Cox6a1, Lonp2, Rabac1, Cavin3, Rps6, Kcnj8, Septin7, Etnk1, Sptssa, Eif1, Cfhr1, Dnaaf10, Kif5b, H2ac21,
Lrp2, Ralgps2, Gata2, Serp1, Pmp22, Acly, Id4, Atp6v0c, Ywhab, Cs, Thrsp, Rbbp4, Msn, Bex4, Tomm7, Blm, Ybx3, Ptp4a2, Lmo4, Postn, H2az1, Ltf, Fabp5, Pcbp2, Ctsd,
Lep, Itpk1, Rpl7, Cst3, Ctsl, Msx1, Actg1, Rpl10, Cldn4, Gtpbp4, Tpm1, H3f3b, Snx4, Atp1a1, Pla2g10, H3f3a, Ddx3x, Calb1, Eif1b, Dbi, Alcam, Ldha, Atp6v1g1, Inmt, Ndrg2,
Wfdc2, Ap4s1, Actb, Hopx, Rpl21, Gdpd3, Cfh, Hoxa10, Actc1, Zfand5, Actn1, Cav1, Ube2r2, Psma3, Pcgf2, Apoe, Marchf6, Zcrb1, Tmx1, Sfrp2, Slc25a4, Spp1, Sypl1, Mmp12, Atraid,
Hoxa11, MARC2, Cltc, Nsmce4a, Rgs2, Aoc3, Tmed7, Ltbp4, Dcn, Ptp4a3, Galm, Csde1, Anxa2, Atp1b3, Atf4, Hsp90b1, Sparcl1, Hspa5, Tagln, H19, Lpl, Nedd4, Tceal9, H3c11, Cyb5r3,
Tfcp2l1, Rps24, Plet1, Adipoq, Ptma, Cdkn1c, Cd74, Mtpn, Gorasp2, Ndfip1, Gstm3, Fasn, Gas1, Aard, Nudt4, Rasd1, Pisd, Lamp1, Retn, Gnb2, Ppp3r1, Cnn3, CLCA3P, Pkdcc, Plxna3,
Tubb6, Tgfbi, Zfp36l1, Rps4x, Nptn, Xbp1, Sox17, Gnas, Fkbp1a, Comt, Rps23, Klf10, Ptpn1, Srsf5, Sorbs1, Zbtb16, Tpt1, Nek7, Cdc42, H1f0, Rpl37, Calm2, Eef1a1, Cdk2ap1, Rbp4,
Slc25a11, Actg2, Myh11, B2m, Ddx5, Sparc, Hdc, Gnai2, Pam, Rbfox2, Serping1, Tcf4, Mgp, Smim7, Ahnak, Klf9, Adck1, Anxa1, Penk, Tmsb4x, MT2A, Ppp1cb, Rpl37a, Polr2k, Sfr1,
Hnrnph1, Timp3, Gsto1, Lamp2, Pdzk1ip1, Hif1a, Foxh1, Hp, Rpl23a, Cd14, Sec23b, Plpp3, Myadm, Hmgb1, Serinc3, Id2, Prkar1a, Cd9, Ctss, Psmc6, Chpt1, Rab10, Ptp4a1, Sdc4, Msl1,
Nars1, Lrrc58, Ramp1, Chd4, Rpl5, SULT1D1P, Fstl1, Ilk, Gsn, Clic4, Rsl24d1, Rab18, Sptbn1, Elovl5, Gpx3, Cldn3, Surf4, Atp2a2, Hnrnpll, Igfbp3, Arl1, Pnpla2, Des, Lims1, Col1a1,
Ptges3, Ier3, Calm1, Aqp2
